Organism: Homo sapiens
Source: Enrichr library LINCS L1000 Chem Pert
Set type: genes differentially expressed after treatment with a drug or compound
Resource: https://clue.io/

Up-regulated or higher (126):
- ACKR3 (atypical chemokine receptor 3)
- ADA2 (adenosine deaminase 2)
- ADAMDEC1 (ADAM like decysin 1)
- ADCY7 (adenylate cyclase 7)
- ADH1B (alcohol dehydrogenase 1B (class I), beta polypeptide)
- AIF1 (allograft inflammatory factor 1)
- ALDH2 (aldehyde dehydrogenase 2 family member)
- ALDH5A1 (aldehyde dehydrogenase 5 family member A1)
- AMFR (autocrine motility factor receptor)
- ANKRD36B (ankyrin repeat domain 36B)
- ANO1 (anoctamin 1)
- AOC1 (amine oxidase copper containing 1)
- ATP2B2 (ATPase plasma membrane Ca2+ transporting 2)
- BCL11A (BCL11 transcription factor A)
- BHLHE41 (basic helix-loop-helix family member e41)
- BLNK (B cell linker)
- CADM1 (cell adhesion molecule 1)
- CALB1 (calbindin 1)
- CCL20 (C-C motif chemokine ligand 20)
- CCL8 (C-C motif chemokine ligand 8)
- CD302 (CD302 molecule)
- CD3E (CD3 epsilon subunit of T-cell receptor complex)
- CD4 (CD4 molecule)
- CD84 (CD84 molecule)
- CFD (complement factor D)
- CLEC7A (C-type lectin domain containing 7A)
- CLU (clusterin)
- COL3A1 (collagen type III alpha 1 chain)
- CPVL (carboxypeptidase vitellogenic like)
- CRABP1 (cellular retinoic acid binding protein 1)
- CST3 (cystatin C)
- CYBB (cytochrome b-245 beta chain)
- CYP26B1 (cytochrome P450 family 26 subfamily B member 1)
- CYP2E1 (cytochrome P450 family 2 subfamily E member 1)
- DENND2D (DENN domain containing 2D)
- DMD (dystrophin)
- DMXL2 (Dmx like 2)
- E2F2 (E2F transcription factor 2)
- EGR1 (early growth response 1)
- EPHB2 (EPH receptor B2)
- EPHX1 (epoxide hydrolase 1)
- FABP6 (fatty acid binding protein 6)
- FCER1G (Fc epsilon receptor Ig)
- FGL2 (fibrinogen like 2)
- FGR (FGR proto-oncogene, Src family tyrosine kinase)
- FLRT2 (fibronectin leucine rich transmembrane protein 2)
- FOSB (FosB proto-oncogene, AP-1 transcription factor subunit)
- FOXO4 (forkhead box O4)
- FTH1 (ferritin heavy chain 1)
- GADD45B (growth arrest and DNA damage inducible beta)
- GOLGA8A (golgin A8 family member A)
- GPNMB (glycoprotein nmb)
- GPRASP1 (G protein-coupled receptor associated sorting protein 1)
- GRN (granulin precursor)
- HLA-DQA1 (major histocompatibility complex, class II, DQ alpha 1)
- HRG (histidine rich glycoprotein)
- ICAM3 (intercellular adhesion molecule 3)
- IDS (iduronate 2-sulfatase)
- IFI44L (interferon induced protein 44 like)
- IFITM1 (interferon induced transmembrane protein 1)
- IGFBP3 (insulin like growth factor binding protein 3)
- IGFBP5 (insulin like growth factor binding protein 5)
- IGFBP7 (insulin like growth factor binding protein 7)
- IKZF1 (IKAROS family zinc finger 1)
- IL2RG (interleukin 2 receptor subunit gamma)
- ITFG1 (integrin alpha FG-GAP repeat containing 1)
- ITM2A (integral membrane protein 2A)
- KLF4 (KLF transcription factor 4)
- KMO (kynurenine 3-monooxygenase)
- KRAS (KRas proto-oncogene, GTPase)
- LEFTY1 (left-right determination factor 1)
- LTBP1 (latent transforming growth factor beta binding protein 1)
- MAFB (MAF bZIP transcription factor B)
- MATN2 (matrilin 2)
- MDFIC (MyoD family inhibitor domain containing)
- MFAP5 (microfibril associated protein 5)
- MGP (matrix Gla protein)
- MLLT11 (MLLT11 transcription factor 7 cofactor)
- MYCN (MYCN proto-oncogene, bHLH transcription factor)
- NGRN (neugrin, neurite outgrowth associated)
- NOD2 (nucleotide binding oligomerization domain containing 2)
- NOTCH3 (notch receptor 3)
- NR4A2 (nuclear receptor subfamily 4 group A member 2)
- NUP210 (nucleoporin 210)
- NUPR1 (nuclear protein 1, transcriptional regulator)
- OCA2 (OCA2 melanosomal transmembrane protein)
- OVGP1 (oviductal glycoprotein 1)
- PAN2 (poly(A) specific ribonuclease subunit PAN2)
- PCBP2 (poly(rC) binding protein 2)
- PDE1A (phosphodiesterase 1A)
- PEX11A (peroxisomal biogenesis factor 11 alpha)
- PLAGL1 (PLAG1 like zinc finger 1)
- PLBD1 (phospholipase B domain containing 1)
- PRKAR2B (protein kinase cAMP-dependent type II regulatory subunit beta)
- PROS1 (protein S)
- PTCH1 (patched 1)
- PTPRD (protein tyrosine phosphatase receptor type D)
- RAB11FIP1 (RAB11 family interacting protein 1)
- REL (REL proto-oncogene, NF-kB subunit)
- RNASET2 (ribonuclease T2)
- RTN3 (reticulon 3)
- SCD5 (stearoyl-CoA desaturase 5)
- SDC2 (syndecan 2)
- SEL1L3 (SEL1L family member 3)
- SERPINA5 (serpin family A member 5)
- SERPINF1 (serpin family F member 1)
- SFRP4 (secreted frizzled related protein 4)
- SH2D1A (SH2 domain containing 1A)
- SLC1A4 (solute carrier family 1 member 4)
- SLC35A3 (solute carrier family 35 member A3)
- SNHG32 (small nucleolar RNA host gene 32)
- STMN2 (stathmin 2)
- SUSD4 (sushi domain containing 4)
- TAGLN (transgelin)
- TFF3 (trefoil factor 3)
- TFPI (tissue factor pathway inhibitor)
- TLR4 (toll like receptor 4)
- TMEM45A (transmembrane protein 45A)
- TMT1A (thiol methyltransferase 1A)
- TNFSF10 (TNF superfamily member 10)
- TSPAN7 (tetraspanin 7)
- TUSC3 (tumor suppressor candidate 3)
- UCP2 (uncoupling protein 2)
- VNN1 (vanin 1)
- VTCN1 (V-set domain containing T cell activation inhibitor 1)
- ZNF91 (zinc finger protein 91)

Down-regulated or lower (57):
NXN PCNA PXDN BIN1 NOL11 SOX9 TYMS MYBPC1 ARNT2 TXLNA H1-0 S100P HSPA8 TGFBR2 TOP2A KRT15 UPP1 PPP3CA NNMT ANXA3 JPT2 ATMIN TUBA4A DKK1 DUSP6
KRT7 AURKA IGFBP4 PHLDA1 EIF6 ITGA6 FLRT3 LAMC1 G3BP1 MTUS1 MMP7 KRT14 PTX3 CSE1L GALE GRWD1 TIPARP LTF KLK5 CA2 CAB39 DNAJB1 UBE2C ELAVL1 PSMB8
PPIE DDIT4 SFN HPGD CDC42 ACTN1 CLTC

Gene list: LJP006 HME1 24H-A443654-3.33
